CPC019 PC3 6H-BRD-K84450674-10.0
Homo sapiens, Enrichr library LINCS L1000 Chem Pert

Set type: genes differentially expressed after treatment with a drug or compound
Resource: https://clue.io/

Up-regulated or higher (20):
ADH5 AKAP13 APOE ARHGAP28 ASRGL1 CACYBP CEBPD CENPN CHRDL1 COL4A3 CRTC3 CTF1 DNAJC4 ERG GNB5 LRPAP1 NOTCH1 NR4A3 NTRK2 PTK2B

Down-regulated or lower (8):
- ABAT (4-aminobutyrate aminotransferase)
- ABCA1 (ATP binding cassette subfamily A member 1)
- ATP8B4 (ATPase phospholipid transporting 8B4 (putative))
- CLEC16A (C-type lectin domain containing 16A)
- EED (embryonic ectoderm development)
- HSPG2 (heparan sulfate proteoglycan 2)
- MAPKAPK2 (MAPK activated protein kinase 2)
- RECK (reversion inducing cysteine rich protein with kazal motifs)
